Organism: Homo sapiens
Source: Enrichr library LINCS L1000 Chem Pert
Set type: genes differentially expressed after treatment with a drug or compound
Resource: https://clue.io/

Up-regulated or higher (63):
- ACO2 (aconitase 2)
- AIMP1 (aminoacyl tRNA synthetase complex interacting multifunctional protein 1)
- AK2 (adenylate kinase 2)
- AKAP13 (A-kinase anchoring protein 13)
- ALX3 (ALX homeobox 3)
- AMACR (alpha-methylacyl-CoA racemase)
- ARF4 (ARF GTPase 4)
- ARHGAP25 (Rho GTPase activating protein 25)
- ARHGAP35 (Rho GTPase activating protein 35)
- ASRGL1 (asparaginase and isoaspartyl peptidase 1)
- ATF7IP (activating transcription factor 7 interacting protein)
- ATN1 (atrophin 1)
- ATPAF2 (ATP synthase mitochondrial F1 complex assembly factor 2)
- BABAM2 (BRISC and BRCA1 A complex member 2)
- BCR (BCR activator of RhoGEF and GTPase)
- BSPRY (B-box and SPRY domain containing)
- BTBD7 (BTB domain containing 7)
- CCL25 (C-C motif chemokine ligand 25)
- CDC42EP1 (CDC42 effector protein 1)
- CDHR1 (cadherin related family member 1)
- CHAF1B (chromatin assembly factor 1 subunit B)
- CNGB3 (cyclic nucleotide gated channel subunit beta 3)
- CNTN1 (contactin 1)
- COQ8A (coenzyme Q8A)
- CRLF2 (cytokine receptor like factor 2)
- CROCC (ciliary rootlet coiled-coil, rootletin)
- CTF1 (cardiotrophin 1)
- CYLD (CYLD lysine 63 deubiquitinase)
- DICER1 (dicer 1, ribonuclease III)
- DMAC2 (distal membrane arm assembly component 2)
- ERGIC3 (ERGIC and golgi 3)
- ERLIN1 (ER lipid raft associated 1)
- GPATCH8 (G-patch domain containing 8)
- GRID2 (glutamate ionotropic receptor delta type subunit 2)
- HCG4B (HLA complex group 4B)
- HOMER2 (homer scaffold protein 2)
- HSF1 (heat shock transcription factor 1)
- HSP90B1 (heat shock protein 90 beta family member 1)
- HSPH1 (heat shock protein family H (Hsp110) member 1)
- ICAM3 (intercellular adhesion molecule 3)
- IGHM (immunoglobulin heavy constant mu)
- ISL1 (ISL LIM homeobox 1)
- ITGB5 (integrin subunit beta 5)
- JPT2 (Jupiter microtubule associated homolog 2)
- KLHL21 (kelch like family member 21)
- KNOP1 (lysine rich nucleolar protein 1)
- KXD1 (KxDL motif containing 1)
- MVB12B (multivesicular body subunit 12B)
- MYLK (myosin light chain kinase)
- NREP (neuronal regeneration related protein)
- PDE4DIP (phosphodiesterase 4D interacting protein)
- PHGDH (phosphoglycerate dehydrogenase)
- PTK2B (protein tyrosine kinase 2 beta)
- RBM15B (RNA binding motif protein 15B)
- RFC2 (replication factor C subunit 2)
- RITA1 (RBPJ interacting and tubulin associated 1)
- RRP8 (ribosomal RNA processing 8)
- SH3BP5 (SH3 domain binding protein 5)
- SLC27A3 (solute carrier family 27 member 3)
- SNCA (synuclein alpha)
- TERF2IP (TERF2 interacting protein)
- TMEM258 (transmembrane protein 258)
- UBE3B (ubiquitin protein ligase E3B)

Down-regulated or lower (63):
PGRMC1, PTPRC, BNC2, OXA1L, ALDOB, ALDH9A1, ACTB, TMEM230, CRYBB1, HLA-DRA, MSX1, CEND1, CBX8, KHK, COLGALT2, AASS, WWC2, DNASE1L3, CNOT4, ZKSCAN5, QKI, BICD1, TGM2, AGPAT1, DBR1,
DYRK1B, WASHC3, SKP1, IGF1R, STK10, TANC2, ABI2, LSR, EPHX2, CUL4B, NR3C1, TALDO1, CHN2, CDC14B, IDUA, LHCGR, IPO7, ARMH3, ZSCAN18, PCBD1, LSM14A, CYP51A1, APMAP, ACAA2, HTR3A,
TAPBPL, PARD3, PRKX, CLIC4, TBC1D1, FERMT2, AKR1C3, FAM182B, ACKR4, WDR83OS, KCND3, ADAR, MAB21L1

Gene list: CPC012 NEU 24H-BRD-K32896438-10.0
